Organism: Homo sapiens
Source: Enrichr library LINCS L1000 Chem Pert
Set type: genes differentially expressed after treatment with a drug or compound
Resource: https://clue.io/

Up-regulated or higher (86):
TM7SF2, MEGF9, HSD11B2, ALDH6A1, PIK3IP1, MAOA, MAF, FADS2, FGB, TMEM97, FGG, AKR1C3, ABCA1, HSDL2, ALDOB, TF, HMOX1, DEFB1, LYST, PBLD, ADH1B, RXRA, ASS1, APOC3, GPER1,
CPS1, HBB, HDAC6, MYO10, PDGFD, LY75, SNN, UGDH, PECR, AKR1C2, MINDY1, SETBP1, HP, HMGCS2, CEBPB, GSE1, AKR1C1, ACSL1, SELENBP1, KYNU, CAT, FBLN1, EFNA1, GPM6B, SORBS2,
PYCARD, GSTA1, IMPA2, SCD, PRDX2, PIK3R1, SESN1, TTC3, GATM, MTSS1, ID2, CEBPA, PLPP3, CDKN2C, GC, KDM4B, HMGCS1, ACAA1, SERPINA1, FADS1, ERBB2, GSTA4, PRTN3, CCN3, RAB31,
CYFIP2, SYNE2, FGA, GLUL, C5, S100A9, CDK14, ST6GALNAC2, ST7, TMT1A, BLVRB

Down-regulated or lower (62):
TIMP1, GLRX, PHLDA1, FHL2, TNFRSF12A, ERG, ALDH1A3, COL6A3, TFF3, EMP1, CEMIP2, LUM, HOPX, SLC2A3, PHLDA2, TM4SF1, SPARCL1, COL1A1, FAM3C, AKAP12, CYTL1, SPRY1, SERPINE1, PNO1, TPM4,
VIM, SLC25A32, INPP1, IER3, SOX4, MAFF, PFDN2, EPHA2, ICAM1, ITM2A, FAT1, FAM216A, AMD1, STEAP1, C1QBP, ELK3, CCN1, LDHB, COL3A1, NPY, RIOX2, F2RL1, FOSL1, LAMP5, SERPINB1,
CDC42, DUSP6, LGALS3, THBS1, EBNA1BP2, AREG, HBEGF, REXO2, ITGB5, COL1A2, DDX21, KRT18

Gene list: LJP005 HEPG2 24H-PD-184352-0.37
